Role Nf-Kappab2-P100 Regulatory Homeostasis GSE135684 1
Mus musculus, Enrichr library RNAseq Automatic GEO Signatures Mouse

Study: GSE135684
Set type: genes differentially expressed between conditions of a GEO RNA-seq study

Up-regulated or higher (250):
Abcb1a, Abcc1, Abhd4, Adam8, Aire, Ajm1, Aldh1a2, Alox8, Amph, Anxa2, Arap3, Arfgef3, Ark2c, Arnt2, Asap2, Asb2, Atp6v0d2, Axl, Bhlhe40, Birc2, Bmyc, C9orf72, Cables1, Cacfd1, Cacna1g,
Camk2b, Capn11, Catsperd, Ccl5, Cd80, Cd81, Cdcp1, Cdk6, Ceacam-ps1, Ceacam15, Cenpl, Cep85, Chd9, Chst11, Cldnd1, Clip3, Cnbd2, Cobl, Ctnnd1, Cx3cl1, D430019H16Rik, Dars2, Dennd5a, Dgat2, Dkk3,
Dkkl1, Dlg2, Dnaaf3, Dnajc12, Dnmt3l-ps1, Dppa1, Dscam, Dscaml1, Dst, Dynlt2b, Ednrb, Egfl6, Eif2s3x, Emb, Eml6, Eomes, Epas1, Eps8l1, Erdr1x, Ern1, Etv6, Fam110a, Fam171b, Fam20c, Fem1b,
Ffar2, Flnb, Fmn1, Foxa1, Fzd4, Gas2l1, Gas2l3, Gata3, Ggta1, Glis2, Gm10182, Gm10443, Gm11735, Gm15725, Gm16867, Gm26992, Gm45140, Gm5541, Gna12, Gpr15, Gprasp2, Gprc5a, Gspt2, H2az1, Havcr2,
Hecw1, Hspa2, Ighj1, Iglon5, Ikzf2, Il13ra1, Il18r1, Il18rap, Il1rl1, Isy1, Itgb5, Kcnip3, Kcnk6, Kdm4d, Kdm6a, Kif5c, Kit, Klrg1, Ky, Lad1, Lilrb4a, Lilrb4b, Liph, Lmtk3, Lpcat1,
Lsr, Lzts1, Mark1, Mast4, Me3, Megf9, Mical3, Mid1, Mid1-ps1, Mid2, Miga1, Mmp9, Mpp2, Mpzl1, Msc, Muc16, Myo1g, Myo3b, Nap1l3, Ndnf, Ndrg1, Nek6, Nfkbie, Npas2, Npnt,
Npy, Nrn1, Ntng2, Nxnl2, Padi2, Papln, Pcyt1a, Pdp1, Pglyrp1, Pkp4, Plcb4, Plekhg1, Pnkd, Prox1, Ptpn3, Rab26, Rab27a, Rab39b, Ramp3, Rell1, Rgs2, Rin2, Ripk4, Rnf125, Rnpep,
Rora, RP23-313J14.7, Rps11-ps2, Rragd, Runx2, Runx3, Scin, Sema6d, Sh3bp4, Sh3pxd2b, Slc39a4, Slc52a3, Slc6a8, Socs5, Spock2, Sspo, St6galnac1, St6galnac2, Susd2, Swap70, Syngr2, Tdpoz8, Tff1, Thsd7a, Timd5,
Tmbim1, Tmem123, Tmem151b, Tmem25, Tmem39a, Tmem63c, Tnfrsf9, Tnfsf15, Tnnt2, Traf3, Trat1, Trav10, Trav12-2, Trav12-3, Trav13-1, Trav13-2, Trav14-1, Trav14-2, Trav14d-3-dv8, Trav14n-3, Trav16n, Trav3-3, Trav4-3, Trav4-4-dv10, Trav5-4,
Trav6-5, Trav6-7-dv9, Trav6n-6, Trav7-3, Trav7-4, Trav7-5, Trav9-2, Trav9-4, Trav9n-4, Trf, Ttbk1, Ttc39c, Ttn, Tub, Uap1, Ugt1a7c, Vcam1, Vegfc, Whrn, Ypel4, Zan, Zbtb46, Zcchc18, Zfp672, Zfp862-ps

Down-regulated or lower (249):
3110009E18Rik, 5031439G07Rik, Ablim1, AC132444.1, Acadm, Accs, Acss1, Actn1, Adgre5, Adpgk, Afdn, Aldh2, Als2cl, Amd2, Ankrd55, Arhgap27, Arhgef18, Arhgef3, Art4, Asb13, Aspscr1, Atp6v0a1, Atp6v0b, B3gnt5, B3gnt7,
Bambi-ps1, Bbc3, BC094916, Bcl11a, Bcl2l11, Bend5, Bicdl1, Blnk, Bmp2k, Btk, Camkk1, Camkk2, Ccdc85b, Ccng2, Cd19, Cd24a, Cd28, Cd55, Cd55b, Cd79a, Cd86, Cdkn1c, Chst3, Ckap4, Cnksr3,
Cnn3, Cnr2, Col11a2, Colgalt1, Commd8, Ctse, Cxxc5, Cyb5a, Dennd2d, Dgkd, Dhcr24, Dipk1a, Dok3, Dus3l, Dusp6, Dync2i1, Dyrk2, Ebf1, Eid1, Eif2s3y, Engase, Etnk2, Fam117a, Fam241a, Fam78a,
Fanci, Fbxo32, Fcer2a, Fcgr2b, Fcmr, Fcrla, Foxp1, Frmd6, Ftl1, Galnt10, Gbp2, Gbp2b, Gbp3, Gfi1, Gga2, Ggh, Gm10073, Gm18665, Gm2011, Gm6105, Gm7142, Gng12, Gns, Gpr155, Gramd1a,
Grap, Grap2, Gsto1, H1f2, Hdac7, Hes6, Hid1, Hmgn2, Ifi47, Ighd, Igkv15-103, Igkv4-91, Igkv8-28, Iglv2, Iglv3, Ikzf3, Il13, Il16, Il6ra, Inpp5f, Ipcef1, Irf2bpl, Irf4, Itga6, Kdm5d,
Klf7, Klhl6, Krt10, Ldhd, Ldlrap1, Lfng, Lmbr1l, Lrrk2, Ly6c1, Lynx1, Lzts2, Map3k9, Mapk11, Mapk12, Mcl1, Mef2c, Mettl23, Mfng, Mks1, Mnat1, Ms4a1, Ms4a4b, Ms4a4c, Ms4a6b, mt-Atp8,
mt-Nd3, Nckap5l, Ncmap, Nfkb2, Niban3, Nod1, Nppa, Nudt6, Nupr1, Id3, Otulinl, P2ry10b, Patj, Pdcd4, Pgpep1l, Pik3cd, Pik3ip1, Pip4p1, Plcl2, Plekha5, Pou2af1, Ppp1r35, Prxl2a, Psd, Ptk2,
Ptp4a3, Tns1, Rab4a, Rasal3, Rasgef1b, Rcan3, Reck, Rgmb, Rnf144a, Rreb1, S1pr1, S1pr3, Sash3, Satb1, Sbk1, Scand1, Scart1, Scd1, Sec31b, Sell, Sfxn2, Sh2d3c, Sh3bgrl2, Siglecg, Slc15a2,
Slc26a11, Slc28a2b, Slc35d1, Slc43a1, Slc68a1, Slco1a6, Slfn2, Snn, Snx15, Snx30, Snx8, Sox4, Sp110, Spi1, St3gal6, Stambpl1, Stard5, Susd1, Tbc1d16, Tbxa2r, Tdrp, Tfeb, Tmem121b, Tmem254, Tmem71,
Tmie, Tom1, Trav1, Trav10d, Trav2, Trav3-1, Trav5-1, Trav6-1, Trav6-2, Trav6d-4, Trav6d-5, Trav7-1, Trav7d-3, Trav7d-4, Trav9d-1, Trim8, Ugcg, Vsir, Wdfy1, Zdhhc9, Zfp1002, Zfp36l2, Zfp710, Znrf1
